# Fenofibrate_A-427

Organism: Homo sapiens
Source: Harmonizome dataset Tahoe Therapeutics Tahoe 100M Perturbation Atlas
Set type: drug perturbation
Association: gene-drug perturbation associations by differential expression of gene following drug perturbation
Measurement: gene expression by RNA-seq

Fenofibrate perturbation in A-427 cell line (Tahoe Therapeutics)

Increased expression (100):
HSP90AB1, SLC2A3, EEF1A1, ITGB1, HNRNPA2B1, YAP1, NPM1, VMP1, ANXA1, ERRFI1, CCNL1, EIF4A2, UBC, PCBP2, FXR1, TPM3, KDM3A, EGLN1, RRM2, RPL3, HNRNPU, PUM2, YBX1, MDM2, DCBLD2,
HSP90B1, MED13L, IMMP2L, DNAJC5, TXNRD1, HSPD1, PDIA6, ASPH, NEK7, SET, HSPA9, EIF4B, NDUFV2, TNPO1, RBM39, LDHA, CSNK1A1, ECT2, ZNF292, TRA2B, ENO1, YEATS2, ADAM17, EPHA6, EEF1G,
ALDH1A1, XPO1, HSPA8, PPP2R2A, POTEF, CPOX, PDGFC, EEF2, EIF4G2, GSK3B, EIF3A, TBK1, MATR3, CSDE1, NBAS, THOC1, PNN, NCKAP1, RPS2, RPL4, ARRDC3, USP34, USP9X, TMEM41B, SMG1,
CHD1, MYL6, JMJD1C, PTMS, CTNNA1, HUWE1, DHX15, PDK4, ARHGAP12, NAP1L1, EIF4G1, ATP11A, UBR4, CAMKMT, BIRC2, PREPL, ANKRD36, RTN4, HDGF, TBL1XR1, HSPA4, KMT2C, CAND1, PSME4, ADAM9

Decreased expression (100):
SEMA3A, VIM, PCDH7, TMSB10, NLGN1, SMURF2, HMGA2, GAPDH, DPYD, RASAL2, ZNF804A, RPL35A, DLC1, SCD, CUBN, RAB7A, GCG, EGR1, MSRB3, GNB1, CNRIP1, LRRTM4, TEAD1, CMIP, CCND1,
VDAC1, RIMS2, CELF2, CAVIN1, SRGAP1, ADIPOR2, EIF4G3, EHBP1, NABP1, CSMD3, LOC102724023, MYPN, KPNB1, SNCA, RPS21, RPL36, HSPB1, FTL, BRI3BP, ERBB4, CUX1, NR5A2, MARCHF4, MAP1B, EGFR,
AHNAK, TEAD4, ASTN2, TPT1, CDK6, INTS6, MYL12B, MTAP, HMGB1, RBMS3, ZSWIM6, STAU2, PITPNC1, VTI1A, COMMD10, TBCA, CCSER1, SLC7A11, BPTF, CALD1, FSTL5, CEP112, GNAS, PCF11, UBB,
RPS10, ROCK2, ZMYM4, KCNQ5, NSD1, RNF216, TUBB4B, PACS1, PRIM2, COX6A1, RPS16, EDARADD, ACTG1, PATJ, RPLP1, AK1, TRMT112, CSGALNACT1, LRRC23, RPL38, STXBP5, AGO2, PRDX1, DOCK1, NAV3
